Organism: Homo sapiens
Source: Harmonizome dataset Carcinogenome Chemical Perturbation Carcinogenicity Signatures
Set type: small molecule perturbation
Association: gene-small molecule perturbation associations by differential expression of gene following small molecule perturbation
Measurement: gene expression by L1000 assay

Increased expression (3):
INTS3, ZW10, TATDN2

Decreased expression (1):
PLIN2

Set: CRCGN015_HEPG2_48H:N10
tetranitromethane 101.3 um perturbation at 48 h in HEPG2 (Carcinogenome)
